Rimonabant (Hydrochloride)_A549
Homo sapiens, Harmonizome dataset Tahoe Therapeutics Tahoe 100M Perturbation Atlas

Rimonabant (Hydrochloride) perturbation in A549 cell line (Tahoe Therapeutics)

Set type: drug perturbation
Association: gene-drug perturbation associations by differential expression of gene following drug perturbation
Measurement: gene expression by RNA-seq

Increased expression (100):
FTL PTMA HSP90AB1 UBC RPL4 BHLHE40 NPM1 AKAP12 TNIP1 KDM3A RPS27A RPL7A NAP1L1 ALDH1A1 TPT1 RPL23 TMSB4X S100A10 KRT18 RPS17 EIF1 RPS3 YWHAE UPP1 RPLP1
RPS8 ARL6IP1 MT2A RPL19 HNRNPU RPS19 UBA2 HSP90AA1 TKT RPL7 OGA CANX SPTBN1 CALM2 SRRM2 HSPA8 CRIM1 EEF2 RPL12 RPL32 RPL37 DDIT4 TMSB10 TOP2A RPL27
COXFA4L3 RPL17-C18orf32 RPS5 RPL11 RPL3 RPS13 RPS23 UBR5 PGK1 NAV2 RPL8 HELZ RPLP2 VIM RPLP0 HSPD1 RPL14 RPS12 HNRNPH1 P4HA1 RPS4X RPL37A NACA EIF4A1 RPL18
RPL13A RPL28 RPL31 TOP2B TPI1 RPS24 IPO7 RPL5 TRIO CTNND1 RPS16 KRT81 CKAP5 RPS27 HDGF MXI1 BNIP3L MATR3 MYH9 RPL36 MT1X MKI67 RACK1 RPS11 ZMYM2

Decreased expression (100):
- PDE4D (phosphodiesterase 4D)
- ACTG1 (actin gamma 1)
- IGFBP3 (insulin like growth factor binding protein 3)
- NDRG1 (N-myc downstream regulated 1)
- EFNA5 (ephrin A5)
- FNDC3B (fibronectin type III domain containing 3B)
- PDE10A (phosphodiesterase 10A)
- VCL (vinculin)
- FTH1 (ferritin heavy chain 1)
- GRB10 (growth factor receptor bound protein 10)
- EGFR (epidermal growth factor receptor)
- PHLDB2 (pleckstrin homology like domain family B member 2)
- KYNU (kynureninase)
- THSD4 (thrombospondin type 1 domain containing 4)
- EXT1 (exostosin glycosyltransferase 1)
- RNF213 (ring finger protein 213)
- ZSWIM6 (zinc finger SWIM-type containing 6)
- PAPPA (pappalysin 1)
- PITPNC1 (phosphatidylinositol transfer protein cytoplasmic 1)
- AUTS2 (activator of transcription and developmental regulator AUTS2)
- ARHGAP26 (Rho GTPase activating protein 26)
- TFPI (tissue factor pathway inhibitor)
- MYO1E (myosin IE)
- ZBTB20 (zinc finger and BTB domain containing 20)
- RIGI (RNA sensor RIG-I)
- SLC35F3 (solute carrier family 35 member F3)
- IGFBP4 (insulin like growth factor binding protein 4)
- MAML3 (mastermind like transcriptional coactivator 3)
- STAT1 (signal transducer and activator of transcription 1)
- FBXO11 (F-box protein 11)
- OSMR (oncostatin M receptor)
- PDLIM5 (PDZ and LIM domain 5)
- EHBP1 (EH domain binding protein 1)
- SP100 (SP100 nuclear body protein)
- EGR1 (early growth response 1)
- DOCK5 (dedicator of cytokinesis 5)
- SERPINE1 (serpin family E member 1)
- NCOA7 (nuclear receptor coactivator 7)
- CD55 (CD55 molecule (Cromer blood group))
- ARIH1 (ariadne RBR E3 ubiquitin protein ligase 1)
- UACA (uveal autoantigen with coiled-coil domains and ankyrin repeats)
- CMIP (c-Maf inducing protein)
- SIPA1L3 (signal induced proliferation associated 1 like 3)
- IMMP2L (inner mitochondrial membrane peptidase subunit 2)
- TBC1D8 (TBC1 domain family member 8)
- DDX60L (DExD/H-box 60 like)
- CCDC88A (coiled-coil and HOOK domain protein 88A)
- PTPRM (protein tyrosine phosphatase receptor type M)
- LOC112694756 (uncharaterized LOC112694756)
- EIF2AK2 (eukaryotic translation initiation factor 2 alpha kinase 2)
- EPAS1 (endothelial PAS domain protein 1)
- ALCAM (activated leukocyte cell adhesion molecule)
- NRIP1 (nuclear receptor interacting protein 1)
- RIN2 (Ras and Rab interactor 2)
- LAMA5 (laminin subunit alpha 5)
- IGF1R (insulin like growth factor 1 receptor)
- PSD3 (pleckstrin and Sec7 domain containing 3)
- PRKCA (protein kinase C alpha)
- GOLGB1 (golgin B1)
- TANC2 (tetratricopeptide repeat, ankyrin repeat and coiled-coil containing 2)
- CD44 (CD44 molecule (IN blood group))
- TJP1 (tight junction protein 1)
- JMJD1C (jumonji domain containing 1C)
- RAD51B (RAD51 paralog B)
- PNPT1 (polyribonucleotide nucleotidyltransferase 1)
- STC1 (stanniocalcin 1)
- PHLDA1 (pleckstrin homology like domain family A member 1)
- SRGAP1 (SLIT-ROBO Rho GTPase activating protein 1)
- ABL2 (ABL proto-oncogene 2, non-receptor tyrosine kinase)
- BMPR2 (bone morphogenetic protein receptor type 2)
- POLR2A (RNA polymerase II subunit A)
- PTGS2 (prostaglandin-endoperoxide synthase 2)
- GPC6 (glypican 6)
- LPP (LIM domain containing preferred translocation partner in lipoma)
- PABPC1 (poly(A) binding protein cytoplasmic 1)
- ERN1 (endoplasmic reticulum to nucleus signaling 1)
- AKT3 (AKT serine/threonine kinase 3)
- FLNB (filamin B)
- AKAP13 (A-kinase anchoring protein 13)
- LIMCH1 (LIM and calponin homology domains 1)
- GBE1 (1,4-alpha-glucan branching enzyme 1)
- NR3C1 (nuclear receptor subfamily 3 group C member 1)
- NPAS2 (neuronal PAS domain protein 2)
- NHS (NHS actin remodeling regulator)
- PTBP3 (polypyrimidine tract binding protein 3)
- BPTF (bromodomain PHD finger transcription factor)
- PMP22 (peripheral myelin protein 22)
- P4HB (prolyl 4-hydroxylase subunit beta)
- ZC3HAV1 (zinc finger CCCH-type containing, antiviral 1)
- NT5C2 (5'-nucleotidase, cytosolic II)
- TAS2R14 (taste 2 receptor member 14)
- RAB10 (RAB10, member RAS oncogene family)
- PLSCR1 (phospholipid scramblase 1)
- ACTN4 (actinin alpha 4)
- RICTOR (RPTOR independent companion of MTOR complex 2)
- PTPN12 (protein tyrosine phosphatase non-receptor type 12)
- LOXL2 (lysyl oxidase like 2)
- TBC1D5 (TBC1 domain family member 5)
- TIMP2 (TIMP metallopeptidase inhibitor 2)
- FNDC3A (fibronectin type III domain containing 3A)
